CPC006 SKLU1 6H-bx-795-10.0
Homo sapiens, Enrichr library LINCS L1000 Chem Pert

Set type: genes differentially expressed after treatment with a drug or compound
Resource: https://clue.io/

Up-regulated or higher (82):
- ADARB1 (adenosine deaminase RNA specific B1)
- AFF1 (ALF transcription elongation factor 1)
- ALDH18A1 (aldehyde dehydrogenase 18 family member A1)
- ALDH6A1 (aldehyde dehydrogenase 6 family member A1)
- AMACR (alpha-methylacyl-CoA racemase)
- ANK1 (ankyrin 1)
- APOE (apolipoprotein E)
- ARID5B (AT-rich interaction domain 5B)
- ASCL1 (achaete-scute family bHLH transcription factor 1)
- ATP5F1D (ATP synthase F1 subunit delta)
- ATP5MJ (ATP synthase membrane subunit j)
- BABAM2 (BRISC and BRCA1 A complex member 2)
- BCKDK (branched chain keto acid dehydrogenase kinase)
- BCL10 (BCL10 immune signaling adaptor)
- BTN3A2 (butyrophilin subfamily 3 member A2)
- C6orf62 (chromosome 6 open reading frame 62)
- CACNA1I (calcium voltage-gated channel subunit alpha1 I)
- CASP1 (caspase 1)
- CCDC22 (CCC complex scaffolding subunit CCDC22)
- CCKAR (cholecystokinin A receptor)
- CGREF1 (cell growth regulator with EF-hand domain 1)
- CHD4 (chromodomain helicase DNA binding protein 4)
- CHN1 (chimerin 1)
- CNDP2 (carnosine dipeptidase 2)
- COL1A1 (collagen type I alpha 1 chain)
- COL1A2 (collagen type I alpha 2 chain)
- CRBN (cereblon)
- DCAF11 (DDB1 and CUL4 associated factor 11)
- DYNC1LI2 (dynein cytoplasmic 1 light intermediate chain 2)
- ELK4 (ETS transcription factor ELK4)
- EPS8 (EGFR pathway substrate 8, signaling adaptor)
- FRMPD1 (FERM and PDZ domain containing 1)
- GAS7 (growth arrest specific 7)
- GMPPA (GDP-mannose pyrophosphorylase A)
- HNRNPH2 (heterogeneous nuclear ribonucleoprotein H2)
- HOXB8 (homeobox B8)
- IDUA (alpha-L-iduronidase)
- IFT122 (intraflagellar transport 122)
- IGHM (immunoglobulin heavy constant mu)
- IL13RA1 (interleukin 13 receptor subunit alpha 1)
- IPO9 (importin 9)
- ITCH (itchy E3 ubiquitin protein ligase)
- ITGB3 (integrin subunit beta 3)
- ITPR2 (inositol 1,4,5-trisphosphate receptor type 2)
- KAZALD1 (Kazal type serine peptidase inhibitor domain 1)
- KDM4B (lysine demethylase 4B)
- KRT5 (keratin 5)
- LILRA2 (leukocyte immunoglobulin like receptor A2)
- MLEC (malectin)
- MOG (myelin oligodendrocyte glycoprotein)
- NCK1 (NCK adaptor protein 1)
- NPAS1 (neuronal PAS domain protein 1)
- NPAS2 (neuronal PAS domain protein 2)
- NPBWR2 (neuropeptides B and W receptor 2)
- NR2F6 (nuclear receptor subfamily 2 group F member 6)
- NUCB1 (nucleobindin 1)
- OR2B2 (olfactory receptor family 2 subfamily B member 2)
- P2RY13 (purinergic receptor P2Y13)
- PHKB (phosphorylase kinase regulatory subunit beta)
- PMP22 (peripheral myelin protein 22)
- PMPCA (peptidase, mitochondrial processing subunit alpha)
- PNLIPRP2 (pancreatic lipase related protein 2 (gene/pseudogene))
- POLR1C (RNA polymerase I and III subunit C)
- PTPRC (protein tyrosine phosphatase receptor type C)
- PUM2 (pumilio RNA binding family member 2)
- RAB27A (RAB27A, member RAS oncogene family)
- RARB (retinoic acid receptor beta)
- SNX11 (sorting nexin 11)
- ST3GAL5 (ST3 beta-galactoside alpha-2,3-sialyltransferase 5)
- ST3GAL6 (ST3 beta-galactoside alpha-2,3-sialyltransferase 6)
- SYNRG (synergin gamma)
- TAOK2 (TAO kinase 2)
- TBC1D1 (TBC1 domain family member 1)
- TBC1D9 (TBC1 domain family member 9)
- TRIM13 (tripartite motif containing 13)
- VPS26C (VPS26 endosomal protein sorting factor C)
- WASHC3 (WASH complex subunit 3)
- WFDC8 (WAP four-disulfide core domain 8)
- WSB1 (WD repeat and SOCS box containing 1)
- ZNF451 (zinc finger protein 451)
- ZNF768 (zinc finger protein 768)
- ZSCAN32 (zinc finger and SCAN domain containing 32)

Down-regulated or lower (81):
ABCC8, AGTR1, ALDH4A1, ALDOA, AMOTL2, ANKRD36BP2, ARF6, ARHGEF17, ARID4B, ARMC9, ASMT, ATP8B4, ATXN7L1, AURKA, BABAM2, BEX4, BRD4, BTN3A1, BUB1, C11orf71, CALCRL, CASP6, CCDC59, CCHCR1, CDK5R1,
CDKN2A, CLEC1B, COPZ1, CSNK1G1, DICER1, DOCK9, DUSP4, ELOVL1, EPAS1, FBXW4P1, FEV, FGA, FKBP14, FXYD5, GALR3, GET1, GZMK, IFIT2, IL1B, IL1R1, ISYNA1, ITGB5, ITPR1, KCNF1, KCTD12,
MBOAT7, NHLRC2, NPM1, NR1I2, NRAS, NRCAM, OXCT1, PRCP, PRR5, PTPN13, PTPRF, PXN, SMNDC1, SNHG20, TBC1D30, TBC1D31, TERF2IP, TIMM9, TPSB2, TRAM2, TWF2, UBQLN2, ZMIZ1, ZNF783, ZNF787,
ZNF79, ZNF862, ZNHIT2, ZNHIT3, ZNHIT6, ZSCAN12
